LJP005 MDAMB231 3H-dasatinib-10
Homo sapiens, Enrichr library LINCS L1000 Chem Pert

Set type: genes differentially expressed after treatment with a drug or compound
Resource: https://clue.io/

Up-regulated or higher (43):
- CCND2 (cyclin D2)
- ZMIZ1 (zinc finger MIZ-type containing 1)
- TMT1A (thiol methyltransferase 1A)
- GREB1 (growth regulating estrogen receptor binding 1)
- SYNE3 (spectrin repeat containing nuclear envelope family member 3)
- ARMCX2 (armadillo repeat containing X-linked 2)
- CA12 (carbonic anhydrase 12)
- CDKN1A (cyclin dependent kinase inhibitor 1A)
- AKR1C3 (aldo-keto reductase family 1 member C3)
- GATA2 (GATA binding protein 2)
- ABL1 (ABL proto-oncogene 1, non-receptor tyrosine kinase)
- DEPTOR (DEP domain containing MTOR interacting protein)
- MAOB (monoamine oxidase B)
- FARP1 (FERM, ARH/RhoGEF and pleckstrin domain protein 1)
- RBPMS (RNA binding protein, mRNA processing factor)
- MTSS1 (MTSS I-BAR domain containing 1)
- ASS1 (argininosuccinate synthase 1)
- RGS2 (regulator of G protein signaling 2)
- NFIL3 (nuclear factor, interleukin 3 regulated)
- TSKU (tsukushi, small leucine rich proteoglycan)
- CEMIP2 (cell migration inducing hyaluronidase 2)
- DAPK1 (death associated protein kinase 1)
- DENND2D (DENN domain containing 2D)
- NUPR1 (nuclear protein 1, transcriptional regulator)
- HOXA5 (homeobox A5)
- CHAC1 (ChaC glutathione specific gamma-glutamylcyclotransferase 1)
- TIPARP (TCDD inducible poly(ADP-ribose) polymerase)
- GSN (gelsolin)
- GPX3 (glutathione peroxidase 3)
- ABAT (4-aminobutyrate aminotransferase)
- NR3C1 (nuclear receptor subfamily 3 group C member 1)
- NPTX2 (neuronal pentraxin 2)
- RETREG1 (reticulophagy regulator 1)
- SLC7A5 (solute carrier family 7 member 5)
- IGFBP5 (insulin like growth factor binding protein 5)
- TSC22D3 (TSC22 domain family member 3)
- DDIT4 (DNA damage inducible transcript 4)
- NFKBIA (NFKB inhibitor alpha)
- HMGB2 (high mobility group box 2)
- TSPYL5 (TSPY like 5)
- FTH1 (ferritin heavy chain 1)
- CSF2RB (colony stimulating factor 2 receptor subunit beta)
- LYN (LYN proto-oncogene, Src family tyrosine kinase)

Down-regulated or lower (43):
HMGA2 F2R F2RL1 TFAP2A CXCL14 ECM1 DUSP6 AGTR1 ADRB2 CD24 ALCAM CDK5R1 IL7R NAV3 AHNAK2 SLC5A3 STEAP1 EMP1 MMP1 DKK1 SULF1 MYC HES1 COL5A2 ANXA1
TNNT1 THBS1 EREG PLAU GGH FOSL1 CDC42EP3 SPRY2 ADORA2B XIST CBR3 PHLDA1 CCN1 FXYD3 F3 TM4SF1 CD58 CCND1
